CPC013 MCF7 24H-BRD-K45044657-10.0
Homo sapiens, Enrichr library LINCS L1000 Chem Pert

Set type: genes differentially expressed after treatment with a drug or compound
Resource: https://clue.io/

Up-regulated or higher (107):
ABCC3, ABCF2, ABHD2, ADA, ADARB1, ADRA1A, AGFG2, AHNAK, AK2, ANK1, APEH, APOE, ARHGAP19, ARHGAP22, ARHGDIA, ARID1A, ASCL1, ATF7IP, ATP6V0E1, ATXN2L, BIRC2, BRD3OS, C12orf43, CACNA1D, CACYBP,
CARD10, CCDC144A, CCNA2, CDC20, CHN2, CLCN4, CLN8, CNDP2, CORIN, CORO1A, CPD, CREB1, CXCR6, DBP, DCTD, DDX31, DHRS12, DHRS2, DICER1, DKFZP434A062, DPT, DRD1, DSG2, DTNA, DUSP22,
ECH1, EIF3A, ERVMER34-1, ETV2, EXOG, F7, FBXO24, FERMT2, FIS1, FOXC2, FOXG1, FSHB, GALR2, GFAP, GHR, GNAT1, GTF2H3, GTPBP8, H2AX, HAVCR1, HBB, HIC2, HMGXB4, HOXA11, HSP90B1,
IL16, IL1R2, IMPG1, INSL6, INVS, IQCC, ITGB3, KCNK5, KDM4C, LDB1, NPTN, NR0B1, NR0B2, NRP2, NUSAP1, PECR, PLS1, PMM2, POGLUT2, PRR14, PTGES, PTK2B, RAB14, RAD54L2, RBFOX1,
RBM6, RNF34, SHC1, TIPARP, TM9SF2, UGT8, ZC3H7B

Down-regulated or lower (88):
JMJD6, GNAS, ACTA1, DIO2, TUBB6, ARRB2, RPS6, MAPK13, ERBB2, KHDC4, P2RY13, ALOX12, ASGR1, ELF5, COA1, ADCY1, FBXO28, DDX19A, GUCY1A2, KIF14, CCNC, C8orf44, ARIH2, GABRG2, CNOT4,
AMH, CHRNA4, DEGS1, SATB1, CDC42EP3, CCDC81, STAT5B, TIMM17B, GPX7, ARSB, FGFR2, FUT2, RFX5, PAFAH1B3, MRPL19, SMYD3, CHI3L1, CACNG2, ANXA3, FERMT2, BEX4, ABHD2, COX5B, DAXX, PTPRK,
GNPDA1, FOLH1, SACK1E, HINT1, ANXA2, BAD, EED, HNRNPC, ALOX12B, ANKHD1, DDOST, CCDC85B, ZC2HC1C, ATP6V1D, ARL1, TGFBR2, MOG, ZSCAN16, ALAD, BCL6, GUCA2B, GFI1B, ALDH6A1, PCM1, C7,
LAGE3, ADAM5, TRAM2, H2AC6, ACTR5, ADGRE3, EFCAB14, DCAKD, ADAM3A, RAB11B, ATP6V0A1, DUSP4, AMD1
